# GSPT2

Organism: Homo sapiens
Source: Harmonizome dataset LINCS L1000 CMAP CRISPR Knockout Consensus Signatures
Set type: gene perturbation
Association: gene-gene associations by differential expression of gene A following perturbation of gene B
Measurement: gene expression by L1000 assay

G1 to S phase transition 2. This gene encodes a GTPase that belongs to the GTP-binding elongation factor family. The encoded protein is a polypeptide release factor that complexes with eukaryotic peptide chain release factor 1 to mediate translation termination. This protein may also be involved in mRNA stability.[provided by RefSeq, Mar 2010] (NCBI Entrez Gene Database, 23708)

Increased expression (250):
BMP4, RPS4Y1, FBXO11, XPO7, EIF1AY, PROM1, CXCL1, KDM5D, CHAC1, NFATC3, CXCL5, KLK11, IL6, STXBP2, ASS1, ARG2, RBPJ, PYCARD, PHLDA1, CD55, PSAT1, PRDX2, VAMP8, KRT19, PTCH1,
CEACAM1, FERMT1, MAT2A, WWC3, CEMIP, MAP7, SLC6A14, GDE1, PLCB4, PTK2, SLCO4A1, DDX3Y, SH3BP4, COQ8A, ANGPTL2, HACD3, TGM2, YBX3, CAPRIN1, TPM4, TMPRSS11E, IFITM2, ADO, LPCAT1, MYO5C,
SLC7A5, CALB1, PCNA, HK2, EPCAM, BMP2, CDC20, CYP26B1, CRCT1, CSRP2, TESC, BPGM, CALCA, PCSK1, KLK12, SLC39A14, CRABP2, S100A11, PRF1, SERPINB1, PRPS1, CD14, FABP5, CRISP3, VSNL1,
USP9Y, PIP5K1B, TMEM176B, MARCO, PGK1, SCEL, PCP4, INHBA, NKG7, DSP, PLK1, OGT, MOSPD1, KIF23, SNRPB, GPX3, DIAPH1, GALNT3, DEK, ZC3HAV1, STK39, ACTB, IFITM1, PITX1, TARS1,
ANOS1, PSPH, ODAM, PHF10, CKS2, FST, ADIPOR2, ATP6V1D, NXN, CXCL3, DPT, GMDS, SAMD4A, CCN2, TSPAN13, TFF3, RFC5, IGFBP4, TTTY15, TENT5A, INSM1, IL1RN, MET, IGFBP6, HSPA1A,
LITAF, PLCL2, ESM1, TRIB3, PNN, MYCN, VEGFA, ATP8A1, CREB3L2, SERPINF1, CHGB, PTGS2, CACNA1A, CCL18, TGFBI, NANS, LAT2, GSE1, ADGRF5, NEUROD1, RANBP9, SLC38A1, TTN, AOPEP, CST1,
PLAGL2, CRISPLD2, SLC27A2, CD44, PDHX, PERP, AMOTL2, MYO1B, BSG, LGR5, GNE, CKAP2, PPP2R2A, FAM53B, SHROOM2, COBL, IST1, CRYAB, CAPG, TAL1, OSR2, VIL1, HAUS6, NUDT4, PRC1,
CEACAM6, EPB41L4B, GLUL, KLK13, AGR2, KCTD14, LUM, AGTPBP1, ASNS, TOR4A, SERPINB6, IFITM3, ADGRG2, SIAH2, CITED2, FZD10, GLA, KDM7A, KLRC3, CST4, CASP2, SLC1A5, TOP2A, COCH, RBM47,
PHACTR2, TPM3, ZNF117, GSPT1, PGAM1, PTTG1, CCND2, NCOR1, PLAU, CRTAM, TCIM, CKM, ANGPT2, KRT18, BCL2L1, MAMLD1, BCOR, ABHD17B, SULT2B1, YME1L1, EPB41L3, MPHOSPH9, DKC1, FHL1, CD244,
TXLNA, ZNF711, INHBB, RHCG, MED14, PXMP2, PXDN, ACTG2, ENO3, IRAK1, GALNT12, ELOVL4, CBLL1, HTATIP2, GPSM2, RPL10, PELI2, TNNC2, ARHGEF10, TMPRSS2, PSME4, EHF, RHOBTB3, MXRA5, ADGRG6

Decreased expression (250):
XIC SSBP2 PITX3 PEG3 PRKAR2B DNAJA3 CLC SRC BHLHE41 MBOAT7 ADH5 HOXB2 EIF5A HNMT GATM SPON1 SEMA3C LRRC17 DIPK1A RNASE6 RNASE1 SCGB2A1 DEFB1 KLF2 FTH1
MARCKS ADD3 TFPI EMX2 PON2 NNMT RXYLT1 SELL HLA-DOB SRGN AKR1C3 SLC26A2 CXCL10 MMP9 BAMBI C7 ADH1C UGT2B28 CA2 RUFY3 SELENOP HOXB7 CHI3L1 CTSG JCHAIN
HERPUD1 IER5 GSDME GPR183 CRELD2 IFI44L MOXD1 HSPB1 PBLD RGL1 CRIP1 UCHL1 CD52 LSM5 IL7R RIPOR2 NID1 TUBB2A APOBEC3G TUBA1A RGS1 RGS4 ARHGAP15 SH3BGRL TRIM22
KRAS LY75 CPM LMO3 SCPEP1 KRT5 CA12 LY96 DOK5 TNFAIP8 SNAI2 ANXA1 GSTM3 HPGD GFUS AK4 WDR7 ATP2B4 MFAP3L PRSS21 MSLN CYP4B1 CYBRD1 SPINK1 DHRS2
PBX1 ALCAM HMGCS2 EMP3 ADAT1 SEMA6A C1RL ZNF512B PDGFRA LGALS2 GLOD4 PPP1R3C ADH1B FAM171A1 YWHAB AKR1C2 IL2RG AKR1B10 ANXA5 LGALS13 PEA15 EGLN3 MMD GBE1 JAG1
SRPX ASRGL1 NPY1R FGFR3 AKR1C1 FOXG1 CLDN10 RTN1 SCRG1 TMEM50B BEX1 NUDT9 NTRK2 SV2A PLAT ANXA4 HEY1 SOX9 DKK3 RAB13 PCLO PLAAT4 CLCA1 NCAM1 MME
ANPEP ADAMDEC1 MSL1 NT5E ROBO1 IKBKE ERLIN2 MAN2B1 GPM6A EHD2 LAMC2 LOXL1 PNMA1 PLA2G10 ELANE GUCY1B1 IFI27 RAP1B FKBP5 ZFP36L1 MDK ELOVL5 CDKN1B GET1 ERAP1
PCK1 DNASE1L3 ASPA DAXX RAPSN KRT7 ATP5PD DEFA4 GLDC ZNF264 H2BC12 LAPTM4B GAREM1 SMC1A TM4SF4 DDX11 TMEM14A BCHE APOL1 MTMR11 RNASE3 GPX4 VNN1 NELL1 DGKZ
CCL19 CXCL14 TSNAX AQP3 KRT17 NDUFC1 UROD UGT2B15 EXTL2 TNFAIP3 TNFRSF17 GATA3 VAV3 HOXC6 GNAO1 CD74 ABCA8 SPAG16 IFI44 MUC16 FEZ1 RIPK2 H1-2 TOM1L1 ZFHX4
MEIS2 ATP2B1 DLK1 LAMB3 SLC15A3 PLD3 ITGA4 THBS2 RAPGEF5 ADIRF SPINK2 GUSBP3 SMAD2 TRIP6 ZNF652 DIRAS3 CHP2 ESR1 TEX2 CXCL9 MCUB F2RL1 CD38 CDH2 CAMLG

Link: https://ncbi.nlm.nih.gov/gene/23708
